Gene list: Indicative studied cardiomyopathy derived table, PMC6466020 (Table1)
Species: Homo sapiens
Database: Enrichr library Table Mining of CRISPR Studies
Study: PMC6466020
Set type: hits from tables of published CRISPR screens

Genes (9):
NFATC1 KCNIP1 HSPB7 PBX3 KCNH2 APOOP1 PRRX1 KIF20A PLXND1
